Organism: Homo sapiens
Source: Enrichr library LINCS L1000 Chem Pert
Set type: genes differentially expressed after treatment with a drug or compound
Resource: https://clue.io/

Up-regulated or higher (18):
ANXA2P1, SMC1A, GAPDH, SLC25A4, ZNF586, HSPH1, PDE6G, HSP90B1, DYRK1B, MBD3, ISYNA1, CCND1, PTK2B, MELK, DPT, IGHM, AP1S1, DTNB

Down-regulated or lower (11):
NUP62 OXCT1 IPO9 GRN CALM1 IKBKB AURKA ATP2A3 PIGH YJU2 ACTL8

Gene set: CPC013 ASC 24H-bg fa 0953-10.0
